# BF-19-KU00_1uM

Organism: Homo sapiens
Source: Harmonizome dataset NIBR DRUG-seq U2OS MoA Box Gene Expression Profiles
Set type: drug perturbation
Association: gene-drug perturbation associations by differential expression of gene following drug perturbation
Measurement: gene expression by RNA-seq

Dose=1uM, Carmofur, Pyrimidine Antagonists;Thymidylate Synthase Inhibitors targeting TYMS (Novartis, 2577)

Increased expression (5):
SMPD3, DTYMK, HSP90AB1, PPDPF, NDUFAF8

Decreased expression (12):
VLDLR, CXCL14, AP1G2, WNT11, SEC14L2, ATP6AP1, PWP2, PCGF2, CDIPT, COQ10B, EIF4EBP2, SLC39A10

Link: https://pubchem.ncbi.nlm.nih.gov/compound/2577
